# Pvt1 experiment 262

Organism: Mus musculus
Source: LncRNA2Target, expression changes after lncRNA knockdown or overexpression

Genes that go up (30):
- 1700019J19Rik (RIKEN cDNA 1700019J19 gene)
- Abce1 (ATP-binding cassette, sub-family E member 1)
- Acp6 (acid phosphatase 6, lysophosphatidic)
- Acta1 (actin alpha 1, skeletal muscle)
- Bcor (BCL6 interacting corepressor)
- Calr (calreticulin)
- Cobl (cordon-bleu WH2 repeat)
- Cse1l (chromosome segregation 1 like)
- Dennd6b (DENN domain containing 6B)
- Fkbp3 (FK506 binding protein 3)
- Gfm1 (G elongation factor, mitochondrial 1)
- Gm12186 (predicted gene 12186)
- Gm13160 (predicted gene 13160)
- Gm17276 (predicted gene, 17276)
- Gm18340 (predicted gene, 18340)
- Gm8113 (predicted gene 8113)
- Hdac6 (histone deacetylase 6)
- Hnrnpa1 (heterogeneous nuclear ribonucleoprotein A1)
- Keap1 (kelch-like ECH-associated protein 1)
- Ly6e (lymphocyte antigen 6 family member E)
- Manf (mesencephalic astrocyte-derived neurotrophic factor)
- Mtrf1 (mitochondrial translational release factor 1)
- Naf1 (nuclear assembly factor 1 ribonucleoprotein)
- Pcm1 (pericentriolar material 1)
- Rnase12 (ribonuclease, RNase A family, 12 (non-active))
- Rpn2 (ribophorin II)
- Sgce (sarcoglycan, epsilon)
- Slc24a4 (solute carrier family 24 (sodium/potassium/calcium exchanger), member 4)
- Tmem33 (transmembrane protein 33)
- Tpst1 (protein-tyrosine sulfotransferase 1)

Genes that go down (43):
1500026H17Rik 4930578I07Rik A730085K08Rik Akna Arfgef1 Atp6v0e C530043K16Rik Calr4 Ccdc71l Celf1 Degs1 E130102H24Rik Ebi3 Eps15l1 Gca Gm14010 Gm14419 Gm30055 Ihh Il18rap Itgb2l Lasp1 Lyst Myo1f Ngp
Nkd1 Pira11 Pkd2 Psen2 Ptafr Rin2 S100a8 S100a9 Slc6a6 Slfn5 Stk10 Tcp11l2 Tmlhe Treml4 Vamp5 Vcl Vmn2r-ps88 Vsir
